Organism: Homo sapiens
Source: Harmonizome dataset CMAP Signatures of Differentially Expressed Genes for Small Molecules
Set type: small molecule perturbation
Association: gene-small molecule associations by differential expression of gene following small molecule perturbation
Measurement: gene expression by microarray

Increased expression (99):
PPP1R37, MS4A6A, CPLANE1, HOXB3, ARHGAP24, FEZ1, SLC7A8, UBQLN4, PRMT2IP, GOLGA8A, UPF3A, MAPK8, MAOB, ESR1, PLXNC1, PYY, CDHR2, CAMK2B, ZNF442, PCDH11Y, KCNAB1, IFT27, FGF13, CACNB1, CXCL8,
SLC30A3, GAS7, IZUMO4, CLCN7, PTPRCAP, DMPK, SPRR2B, HFE, ZFP64, KCNAB3, B3GNT4, DMRT1, CLTA, PTGER3, GK, SPPL2B, CDC14B, PLLP, GSK3A, KLK13, MTHFR, MDM2, TMEM212, ARTN, ACAA2,
NFKBIB, HOXD9, XRCC4, CFHR4, MXRA5, FAM76A, MMP25, PRR16, COL2A1, RXRB, ABCC8, CDK13, MNDA, SVEP1, CACNG1, MUC5AC, TENT5C, BTG2, TBC1D22A, SHOX2, IGLJ3, RAB3B, ZC3H3, DGKQ, VEGFB,
KCND3, MIER2, COL4A2, TNFRSF25, DDX3Y, KRT8, PDIA2, KHK, INHBE, IL1RN, LARP4B, TAPBP, GRIK1, ADAMTS20, NKX2-8, TBX3, PEG3, NPAS2, ZNF682, CFHR2, ADARB1, EVI5, LENEP, XPNPEP1

Decreased expression (98):
IBSP, EPX, FLJ21369, SNX15, XDH, ELAVL3, C8ORF60, LLPH, S100A7, PLEKHO2, FILIP1L, APOLD1, BATF, NPTX1, EFNA3, ZBTB33, MAL, TMEM242, HERC3, VN1R1, MYO1F, CNGB3, CD79B, KCTD7, BMP4,
NACA2, TMPRSS3, IL1RAPL2, CCDC134, STAG3L4, DNMT3A, NEUROD4, PRKACG, KLRG1, RFXAP, RNF39, INO80D, GFI1, CCDC71, ETNK2, AUTS2, VIPR1, ELOA2, HDAC5, RPL10L, CHAC1, MUC3A, CHRNB2, IL12RB1, OR1G1,
CLGN, ITGA8, TGFBR3, ADTRP, MTHFD2L, PDE8B, HYI, TAS2R10, FADS2, HMHB1, ZBTB44, GNA15, RHOBTB2, PADI1, GNA13, ZNF484, F2R, NOD1, HTR1E, LOC100286895, TBX19, GRAMD1C, DYSF, SLPI, RAB30,
C14orf93, KIF13B, PLA2G3, ZNF711, RNF43, LINC03124, ERN2, GJA9, TAB1, POU4F2, SULT4A1, S100A9, HDAC11, BET1L, HSPA1L, HERC5, CES3, CRY2, FAM204A, ADAMTSL3, HOXC8, ZFP37, NEUROD1

Gene list: methyldopa-5637
